Set: K562 TACEDINALINE 10NM 24H
Species: Homo sapiens
Database: Enrichr library Sciplex Drug Perturbation Signatures 2025
Set type: genes differentially expressed after treatment with a drug or compound
Resource: https://jaspar.elixir.no/

Up-regulated or higher (499):
SACK1A, NEMF, NUP188, SLCO2B1, DEGS1, CALR, TOMM20, RCL1, TBL1XR1, RASSF3, HBG1, DDX6, GATAD1, PFN1, POLR2L, LBR, TPR, FOXK1, ZZZ3, RBFOX2, BCAS3, VAV1, CLIP1, CLSTN1, SRP54,
TBC1D9B, UVRAG, EEF2, FOXP1, SNX29, GLG1, IL23R, MYCBP2, YIPF2, KLHL27, KHSRP, PUM3, KIF1B, ZBTB20, ZNF346, UBE2H, G3BP1, ESR2, TNNT1, FCHSD2, NPEPPS, HSP90AB1, DNAJC1, UBR5, FLNA,
TNRC6B, RPS5, ZNF83, LRRFIP1, NUMB, FARSB, ARID3A, PFKFB4, WNK1, UBE4B, HUWE1, GCLM, SSR2, NCOA7, CNOT2, EPS15, UBAC1, SQLE, TOP2A, RCOR1, PKN1, LMNA, HM13, ANKRD28, TYW1,
JUP, UNC13D, BMP2K, CSTF3, GRB10, CERT1, MLEC, ADD3, MED15, ADGRE2, SCARB2, RPLP1, DAPK1, ITM2A, KMT2C, DLG5, TPM3, MSMO1, INO80D, PTMA, GSR, TOP1, TOX4, RPS18, ENO1,
YTHDC2, GCLC, SQSTM1, MBNL1, MYDGF, ATP2A2, TXNRD1, PCMT1, CRLS1, DENND4A, HECTD1, MKI67, BRCA1, AHNAK, ERV3-1, SORCS1, TMUB1, ARFGEF1, PPIG, VIM, PRKDC, TGFBR1, PEAK1, RER1, PREPL,
PLIN3, FAM135A, PA2G4, CYRIB, MYO1D, NUCB1, RPLP0, MAP2K2, PIK3C2A, ABL2, RPS20, IGF2BP1, MAML2, ACTR2, IQGAP2, ELF2, ERC1, YWHAG, RPL28, FLOT2, EXO1, CD81, ANO10, DHCR7, SKIC3,
ANP32B, PRKCA, PIK3CA, DHCR24, BACH2, UBE3A, RSRP1, RAI14, MTPN, TRMT61B, GTPBP4, CTSD, CBFB, TRA2B, TTC28, NCAM2, CDK6, SLC20A1, RPS23, FYN, NGLY1, ATAD3B, EXOC6B, MUSK, SPTA1,
DYRK1A, HSP90B1, RRP12, FASTKD1, DNAJC6, LARP1, SMARCC1, CTTN, POLK, STING1, DENND1B, CAPNS1, PRXL2C, RAB31, ATG7, SYNJ2, DDI2, CDC73, KIDINS220, SCARB1, IL6ST, PRKAR2B, TAGLN2, KRT8, PHLPP1,
PARD3, DOT1L, OGA, ATP5F1A, TMEM135, DRAP1, ZNF562, IGF2BP2, SEPTIN6, LDLR, EIF3H, GRB2, WWOX, RPL4, BTBD9, UBN2, PGPEP1, HERC1, EIF4G3, YME1L1, ASAP1, LAPTM4B, USP21, CLIP2, PDE4D,
PRPF40A, COG4, SNRNP40, MECP2, HMGCR, SESN2, PPM1G, CSNK1A1, RPL37, LYPLA1, TXN2, RUNX1, RPS27, POTEF, RBM18, IFT172, SINHCAF, ETV6, GIGYF2, AP2A1, SDHA, HBA1, RPSA, ITPA, BRD4,
TFDP2, TSC22D2, CEP290, EIF4ENIF1, PHKB, SLC1A5, SF3A3, SLC12A6, YWHAZ, EDF1, TLK1, SFTPA2, DOCK9, PTPN1, AFDN, TNKS, DBF4, DDX46, COPG2, TESK2, INPP4A, MBOAT1, RPS10, TANGO2, ATP6V1A,
DLK1, LARP1B, PDIA6, NCLN, EPB41, FXYD5, TBC1D5, PTP4A2, RTN4, METTL25B, DGKH, ESYT2, ANGPT1, HDLBP, CNKSR3, CENPB, MRPS15, ADPGK, ANXA11, RPL7L1, ARHGAP6, BCR, SUSD1, THSD4, CDKAL1,
TNRC6C, AP2S1, ASPH, PDIA3, RNF24, DHX9, HDAC1, BMPR1A, MMAB, RDH10, MACO1, LPGAT1, ASCC3, VWDE, TAF2, TJP1, HNRNPU, RPL32, MED27, TLN1, PCM1, LRCH3, FAM20B, TFR2, RANBP1,
COPB1, N4BP2L2, SLC2A1, LARS1, RPL13A, EZH2, CYSTM1, TMEM184C, SLMAP, KCTD11, RIOK3, DNAJB14, MCM3AP, CNTNAP2, CANX, ZFP36L2, TOR1AIP2, GALNT15, SLX4IP, USP14, LCORL, SLC30A9, PRRC2C, YIF1B, TSPAN12,
DLC1, NCAPD2, PMEPA1, MEIS2, PMM2, H3C4, ZNF281, CCDC12, XPR1, CDC16, PRIM2, PKM, KDM3B, SLC25A21, DLG1, NUDT3, CAP1, AHCY, GSPT1, FTL, EPRS1, HSPA5, HBE1, SND1, DST,
SET, VCPIP1, SLC36A1, SPTBN1, KIAA0319L, NCOR1, PLSCR1, FAM13A, PLD3, ALDH1A2, SERP1, KIF2A, SMARCA5, TMEM263, PLOD1, OSBPL6, SERPINA2, MCL1, EZH1, KDM4B, PNISR, EGR1, NOSTRIN, NCOA2, CTSC,
ZBTB35, ANKRD17, KLHL24, SLC2A3, SMAD6, HMGCS1, SLC5A3, VEZT, TRRAP, MICU1, ZNF3, TMCO1, UEVLD, NSD3, RAB11FIP1, FLVCR1, KPNA4, EIF2S2, SCD, DCAF16, ZNF638, PPP1R12A, ADAR, TMEM230, TFPI,
SMIM44, AKAP12, SNRNP200, KIF21A, SGMS1, SYNGR2, URI1, JMJD1C, HSDL2, PRPF8, TIMP1, AK4, WDR26, SEC23IP, GOSR1, ABI2, SCFD1, RACK1, PGAP2, FAM222B, TRIM56, SPPL2A, THRAP3, MAP1B, CTSS,
STAM, CTR9, EXOC6, PTBP1, RPL36, RPL38, RICTOR, HIPK2, LOC112694756, AFF4, ARPC3, ITGB1, CDCP1, CDC42BPA, CMC4, COX8A, ABCC4, DFFA, RHEB, EMC3, ZMIZ1, LRRC58, ZC3H18, PMPCA, FYB1,
SBNO1, TFRC, TGFBR3, PLIN2, GAPDH, ZNF385A, RPRD2, CAVIN1, ACTN4, ASAH1, PEX14, CD46, CBL, MAN2A1, GDNF, SYPL1, ZCCHC7, COMT, PLEC, SLC25A37, ICMT, MINDY3, RALGAPA2, YWHAE

Down-regulated or lower (500):
ABCA7, ABCF1, ABHD2, ACACA, ACO1, ADAM10, ADGRV1, AFG2A, AFG3L2, AGAP1, AGPAT3, AGPAT5, AHCYL2, AHDC1, AHI1, AIG1, AK1, AK2, AKAP11, AKAP8, ALG8, AMBRA1, ANKFY1, ANKMY2, AP3B1,
ARHGAP11B, ARHGAP18, ARID1A, ARID4B, ARMC8, ASF1B, ASH1L, ASH2L, ASPM, ATAD2, ATP11A, ATP1B3, ATP2A3, ATP6V0A2, ATXN2, B4GALT1, BAIAP2L1, BAZ1A, BCAP29, BCAT1, BCL2L1, BCL2L13, BCOR, BDP1, BLM,
BLTP1, BMPR2, BPTF, BTF3L4, BUB1B, CA8, CAPN2, CAPRIN1, CAPZB, CASP8AP2, CASS4, CBFA2T3, CBX3, CCT3, CD55, CDC25C, CDH12, CDK13, CEP128, CEP85, CEP85L, CERS6, CFAP161, CHD9, CHST11,
CLUH, CNOT1, CNOT4, COA1, COG5, COMMD10, CORO1C, CR1L, CREB1, CREB5, CRPPA, CSE1L, CSTPP1, CTBP2, CWC22, DAND5, DBF4B, DCHS2, DCTN4, DDX54, DENND4C, DHDDS, DHX34, DIAPH1, DIAPH3,
DLGAP3, DNA2, DNAJC11, DNAJC3, DNASE1, DNM2, DTL, DYNLRB1, E2F3, EIF2B3, EIF4E, ELOF1, ELOVL6, EMC8, EML2, EP400, EPC2, EPHB6, ERI1, ERICH1, ERO1A, ESCO1, ESR1, ESRRB, ETFA,
EVL, EXOC4, EXOSC7, EYA3, FAF1, FAM117A, FAM168A, FAM171A1, FAM178B, FANCA, FANCC, FANCD2, FANCI, FBH1, FBXL13, FBXL20, FBXO22, FBXW11, FGF13, FHIT, FKBP14, FLT1, FOSL1, FUBP3, GABRE,
GALNT2, GALNT5, GAPVD1, GBE1, GFPT1, GGA1, GGPS1, GMDS, GNB1, GNGT1, GOLGA4, GOLPH3, GOLPH3L, GON4L, GPBP1L1, GPC5, GPHN, GPHRA, GSE1, GSK3B, GTF2H3, GTF2IRD1, GTSE1, H2BC11, HADHA,
HIBCH, HLCS, HMBOX1, HNRNPF, HOMER1, HP1BP3, HSPA4, HYCC2, ICE1, IGF2BP3, IL16, IMMP2L, INO80, INTS6, IPO7, IPO9, KDM2A, KIF14, KLHDC4, KLHL22, KPNB1, KYAT3, LATS1, LCLAT1, LMBR1,
LRBA, LRIF1, LRP12, LRP6, LRP8, LRRC8B, LSM14A, LTAP1, LTBP1, LYRM4, MACC1, MACF1, MAN1A1, MAP3K20, MAP4, MAP4K5, MAPK1, MARCHF3, MARK2, MARK3, MAST2, MASTL, MBNL2, MCM9, MDN1,
MED13, MED13L, MED14, MEF2A, METAP1, MIB1, MKNK1, MNAT1, MND1, MOCOS, MON2, MOSMO, MRPL16, MRPL37, MRPS27, MRTO4, MSL2, MTMR12, MTOR, MTR, MYB, MYO16, MZT2A, NAE1, NCK1,
NCR3LG1, NDE1, NFAT5, NFATC2IP, NIBAN1, NKTR, NLN, NPLOC4, NPTN, NR2F6, NR6A1, NSD2, NSMCE2, NT5C2, NUDC, NUP153, NUP160, NUP210, NUSAP1, OCIAD1, ORC5, OSBPL3, OTUD5, OXCT1, OXNAD1,
PABPC1, PACS1, PAIP2, PANK3, PARD3B, PARD6B, PARK7, PARPBP, PAXBP1, PBRM1, PCCA, PCSK6, PCSK7, PDE7A, PDS5A, PDSS1, PDXDC1, PFKFB3, PHACTR4, PHF14, PHF21A, PHIP, PI4KA, PIBF1, PICALM,
PIGU, PIK3CB, PIP5K1B, PKIB, PKP4, PLCD1, PLCL1, PNN, POLR1A, POLR3A, PPARD, PPIP5K2, PPM1E, PPP2R5E, PPP3CA, PPP4R1, PPP6R3, PRC1, PRKCB, PROC, PSMA5, PSMD1, PSMD14, PSMD5, PSME4,
PTBP3, PTGES3, PTK2, PTPN12, PTPN4, PTPRB, PTPRS, PUS7, QRSL1, QSER1, RAB10, RAB3GAP1, RAB3GAP2, RAB5A, RABEP2, RAD21, RAD51B, RAD54L, RBL1, RBM14-RBM4, RBM20, RBM6, RBMX, RCC1, RDH11,
RERE, RESF1, REST, RHOT1, RNASE3, RNF216, RNF4, RPRD1A, RPS24, RSF1, RTL10, S100PBP, SAE1, SAFB, SAFB2, SAMSN1, SATB2, SBNO2, SCMH1, SCN9A, SEC24B, SEC31A, SEC61A1, SEPTIN7, SETD2,
SETD5, SETX, SFXN5, SH2B3, SIPA1L1, SIPA1L3, SIRAL2, SKA2, SLAIN2, SLC18B1, SLC23A1, SLC25A1, SLC25A15, SLC25A42, SLC30A6, SLF1, SMAD2, SMAP2, SMARCA4, SMC1A, SMCHD1, SMG6, SMIM14, SMYD3, SNAP23,
SNX13, SNX3, SNX5, SOS1, SPTB, SRBD1, SRP14, SRPK1, SRPK2, SRRM2, SSBP2, SSR1, ST3GAL3, STAG2, STAT5B, STRN3, STXBP5, SUMF1, SUPT3H, SZRD1, TAF15, TAF3, TAF4B, TANC2, TANGO6,
TAOK3, TBL1X, TCF25, TCF3, TDRD3, TENM1, TET1, TET3, TM7SF3, TMEM181, TMEM209, TMEM245, TMEM41B, TMEM59, TNFAIP8, TNPO3, TPI1, TRAF3, TRAK1, TRAPPC9, TRIM27, TRIM37, TRIP11, TRPM7, TTC17,
TTC21B, TTC7B, TUBA1C, TXLNG, TYK2, UBA6, UBE2D2, UBE2R2, UBE3C, UBE3D, UBR1, UCHL5, UFD1, UGGT2, UPF3B, UQCC1, USP15, USP20, USP32, USP34, USP37, USP42, USP6NL, UTP20, VMP1,
VPS13D, VPS72, VRK1, WAPL, WDR44, WDR45, WDR7, WRN, WTAP, XIAP, XPO5, XPOT, XRCC5, XRN1, YES1, ZC3H7B, ZDHHC5, ZER1, ZFAND3, ZFPM2, ZNF106, ZNF280B, ZNF326, ZNF518A, ZNF609
